Cobimetinib_CHP-212
Homo sapiens, Harmonizome dataset Tahoe Therapeutics Tahoe 100M Perturbation Atlas

Cobimetinib perturbation in CHP-212 cell line (Tahoe Therapeutics)

Set type: drug perturbation
Association: gene-drug perturbation associations by differential expression of gene following drug perturbation
Measurement: gene expression by RNA-seq

Increased expression (100):
GAPDH, IGF2, PTMA, HSP90AB1, HELZ, FAM13A, EIF1, H3-3B, OGA, RBPJ, VIM, MAP1B, RPL23, MEF2A, NPEPPS, RPL34, FTL, RPL37A, REV3L, NUCKS1, RPS6, MBNL2, TAF1D, RPS3, RPL35A,
KMT2E, ARID4B, RPL19, LPIN1, PPM1D, PABPC1, ZNF292, GPBP1, MEIS2, RPS2, P4HA1, GARS1, RPL36, RPS12, HSP90AA1, UBR5, HSPD1, GNA13, GOLGA4, NDRG1, SEPTIN2, RAB1A, DDIT4, ZMYM2, RSRC2,
WSB1, MAP3K2, TMSB10, NUFIP2, RPL12, SOS1, RPL26, ARL6IP5, PUM2, CDC27, ADGRG6, AKAP10, YTHDC1, FXR1, PHIP, MDM2, CDH10, RPL7, WDR45B, BCAT1, CASC3, PFKFB4, CLTC, C1orf21, RBM39,
HMGB2, ENO1, ATP2B4, SLITRK6, MSI2, RTN4, KDM3A, AHNAK, SPTBN1, COPA, S100A9, PDE8A, COL1A1, SCN9A, P4HB, PNISR, RPS19, NFE2L1, EIF2S2, LDHB, RLF, PRRC2C, TNFRSF10B, RAB2A, RPLP1

Decreased expression (100):
NRG1, DDX1, VCL, LSAMP, PRKCA, EXT1, DPH6, TRIB2, BCAS3, NALF1, EGR1, LRFN5, THSD4, NPAS2, PTPRD, EFNA5, KLHL13, CD55, PDE4D, IER3, MCL1, VMP1, FMN1, RNF213, STC1,
PLAT, SMAD3, BICD1, RUNX1, PDE10A, IMMP2L, MACF1, LGR5, ANTXR1, ZNF804A, PTPRE, LGALS3BP, ZSWIM6, TPM1, TLE4, ZBTB20, STXBP5, BPTF, NFKBIZ, LIMS1, SERPINE1, GREM2, ITGA2, SLIT2, ANGPT1,
MYCN, THBS1, RPTOR, SIK2, CACNA2D1, ATXN1, TBX2, DNM3, ITGA1, PCBP3, TRIO, ASPH, TIMP2, UNC5C, LIMCH1, FOXP1, COL4A6, DIAPH2, GSK3B, HMGA2, PDE3A, TM4SF1, ABL1, ANKIB1, DHRSX,
GBE1, FRMD4A, SVIL, LPP, STAU2, RPL38, COL4A5, LOC102724023, GLI3, CEMIP, ZNFX1, DNAH14, CAMK1D, SMARCC1, ITPRID2, YWHAZ, PLSCR1, AGO2, DCBLD2, PCNX2, PLEKHA5, MTUS1, DLC1, ATRX, PHF14
